Gene set: GSE217405 0 V 1 OSIMERTINIB MOUSE
Species: Mus musculus
Database: Enrichr library RummaGEO DrugPerturbations 2025
Study: GSE217405
Set type: genes differentially expressed after treatment with a drug or compound
Resource: https://rummageo.com/

Up-regulated or higher (1397):
Fyb2 Gal3st1 Fscn1 Ryk Obsl1 Il23a Cacna1c Herc6 Ccdc141 Shisa7 Marveld2 Grk5 Tmem54 Prkg1 Ppil6 Slc25a40 Trpv3 Sesn1 Llgl2 Med12l Rhbdf1 Myl6 Rsph4a Fndc9 Anxa13
P4ha3 Cldn7 Enpep Adamts7 Zfp316 Dffa Tmem44 Nts Rcbtb2 Fem1c Nme5 Slc25a16 Sap18 Emx2 Timp2 Col4a3 Tcp11l1 Isg15 Tlr5 Ppargc1a Gpc4 Fgfr2 Samd9l Itpkb Tanc2
Trmt44 Ccdc138 Camsap3 Pik3r3 Hsd11b2 Cd28 Ccne1 Yes1 Gdpd5 Notum Fam20c Ccdc39 Itgb8 Epb41l3 Orm1 Gab1 Foxl2 Ldb3 Cdh2 Frmpd4 Heatr9 Bex2 Csf1 Lrguk Ptpn1
Mdh2 Tspan6 Nkx2-2 Fam167a Nsmce3 Nutf2 Pde4b Sptbn2 Mrtfa S1pr1 Bach2 Agrn Slain1 Col12a1 Sox15 Psapl1 Ephb2 Fndc4 Cxcl16 Col5a2 Irx1 Trim2 Tjp3 Dach1 Tmc4
Tspyl4 Lrfn1 Lamtor2 Podxl2 Stx6 Chst3 Npffr2 Cilp2 Pdzrn3 Psme1 Dtx3l Dnai4 Ifnlr1 Kcnk1 Cntn2 Kif1a TP63 Col1a1 Sh3d19 Ralb Ark2c Tmem123 Odad4 Map3k7cl Dram1
Edn1 Tmem184a Capn8 Celsr2 Rab32 Hspb2 C1ql3 Cldn8 Dgkq Map3k20 Arhgef37 Zmat1 Map2 Endod1 Gas6 Wnt9a Rab3ip Grpel2 Gc Mgat4b Col4a4 Smg6 Clip4 Pappa Pmpcb
Chrdl1 Ccdc122 Aldh7a1 Rcn1 Macroh2a2 Npy1r Shpk Ptpn11 Tmem33 Irf1 Crispld1 Zbtb8a Dmbx1 Gopc Synrg Spag6 Aplp2 Cpne8 Pcdh19 Elf1 Lpcat1 Fzd6 Esrrb Igf2r Hoxd8
Jph1 Corin Cox6a1 Htr1d Gucy1a2 Stx18 Cnksr1 Izumo4 Sarm1 Cimap3 Ncbp3 Smoc2 Trps1 Appbp2 Hivep3 Cops4 Fam217b Fgd3 Tmem102 Tbc1d1 Agap3 Arhgap32 Ebf4 Tmem255a Ugp2
Crocc2 Vwa2 Mcf2l Tfcp2l1 Atp2c2 St18 Vtcn1 Mn1 Golga3 Sbspon Flt4 St6galnac2 Cobl Mrpl33 Anxa1 Cnn3 Septin11 Pof1b Blacat1 Dysf Wnt7a Cfap119 Fap Grm1 Map4k3
Amot Palmd Fzd3 Myh7b Gpr150 Usp54 Stx3 Prom1 Sync Steap4 Tram1l1 Lcn2 Sned1 B4galnt1 Tex26 Gramd1c Cysltr1 Fndc3b Mcam Stox2 Slc15a2 Pcdh10 Slc29a4 Aopep Pkhd1
Utrn Kazn Jaml Pkp3 Dsel Ptpn13 Chfr Babam2 Rspo3 Klf8 Wdr17 Casp7 Cldn1 Malt1 Idua Ctsh Hook1 Mgat4a Cfap206 Grk4 Ripk2 Galnt17 Gprin3 Fn1 Agbl5
Amotl1 Zhx3 Tpm1 Gpr160 Ldaf1 Fras1 Prr14l Map3k8 Wnt16 Arhgap44 Gnaz Kifap3 Fhl1 Lamc2 Crybb3 Fuca2 Rnf213 Phtf2 Actr3b Wscd1 Arvcf Pgap2 Patj Krt7 Syt14
Akap12 Grhl2 Ap1m2 Klhdc8a Klf14 Slc6a3 Itgb1 Cacna1a Mapk13 Chd9 Hecw2 Manea Ubtd2 Slc9a4 Cyp2u1 Rell1 Wdsub1 Man2b2 Pde8a Ankib1 Uba7 Zup1 Lrpap1 Robo1 Plac1
Lgals12 Ccn1 Frk Ltbp3 Rnf122 Prrg3 Hycc1 Tsga10 Pkp1 Chn1 Bcl7a Pter Sri Aldh5a1 Slc15a3 Col2a1 Tnrc18 Fam193a Zfp36l1 Wnt11 Pthlh Hadhb Cxcl12 Prss23 Tbccd1
Srcin1 Synpo2 Ocln Rab11fip2 Sec63 Fmo2 Kif6 Slc6a15 Dach2 Smurf2 Dact1 Nod2 Gja3 Crb3 Rapgefl1 Shprh Rnf34 Prkcz Nub1 Prkaa2 Fut9 Wdpcp Slco5a1 Skap1 Tent5a
Marveld3 Psmb8 Mpzl3 Nmi Gprc5c Dapk2 Klk13 Tead1 Nap1l2 Trabd2b Ctso Ldhb Rigi Krt17 Wwc2 Cpxm2 Ephb3 Lama3 Acta2 Ust Enho Col8a2 Sh3gl2 Dclk1 Itgb6
Ppp1cb Pccb Ppp3ca Rassf10 Large2 Fam107a Nf2 Tmem248 Artn Egfl7 Kif3a Dcp2 Mak Myh10 Nox4 Padi4 Fam184a Cpne4 Faxc Dbt Trnp1 Ccbe1 Elovl4 Dact2 Nipsnap2
Crym Prdm2 Mypn Ivns1abp Gpn1 Sox21 Plcd1 Cntfr Snx18 Xaf1 Shroom2 Kremen1 Plekhs1 Piezo2 Mbnl3 Armcx5 Hoxd9 Etfdh Ankrd6 Galnt11 Tuba8 Kcnb2 Shld3 Atrn Cfap184
Mark1 Fggy Ankrd1 Mageh1 Exph5 Lmo2 Ppp2r2c Col9a3 Mmp16 Adcy7 Kit Hoxd4 Arhgap10 L3mbtl1 Krt14 Trappc13 Sema6a Spint1 Il17rd Foxj1 Osgin2 Ldlrad4 Sowahb Prkch Psmb9
Armc9 Map7 Epb41l5 Akap11 Dapp1 Ptpn18 Gpr87 Tnfaip3 Tbc1d14 Map3k15 Flrt2 Ctps2 Mlxip Hnf1a Tprg1 Trim21 Zc2hc1a Tubd1 Plet1 Gk5 Postn Rpgr Cdh26 Rb1cc1 Wdr19
Mycl Eif5a2 Rnf167 Nucb2 Qtman Gca Rmnd1 Rnf144a Kcnq4 Grb7 Ptgfr Eif2b4 Ptk7 Gpr157 Noxo1 Adamts15 Irx4 Ttc19 Stard5 Has2 Prss8 Mindy3 Pnma8b Gpr176 Lipg
Cops6 Zdhhc23 Foxn1 Tg Ccdc62 Arhgef38 Atp8b1 Chrna5 Mylip Cntln Tlx3 Rbm43 Abcg8 Brinp3 Il18r1 Rgs9bp Nckap5 Tinag Usp18 Adamtsl1 Boc Hdac2 Stard13 Syt8 Klhl13
Vgll3 Asl Lemd1 Rps6ka6 Smco4 Mycn Msc Zfp518b Arfgef1 Dipk1a Igsf9 Csf2rb Alx1 Rabgef1 Cnn2 Arpc3 Tmem47 Cyb561d1 Fhip1a Sema3d Fbxo17 Rab15 Katnal1 Tab2 Erbb3
Ric3 TP53BP2 Sgpp2 Lrrn4cl Tmem106a Hip1r Madcam1 Alkal1 Ifih1 Pdzd4 Hspb1 Ovol1 Efhd2 Tmem17 Tex38 Naaladl2 Plcb4 Tgfb2 Rhobtb3 Tnfsf4 Acox3 Rimklb Sim1 Pmaip1 Ctnnbip1
Trmt9b Npr3 Ptprj Peli1 Palm Cd93 Hhat Klhdc7a Pdzk1ip1 Ifitm10 Trp53i11 Slc17a4 Cd33 Gxylt2 Pptc7 Sfmbt2 Parp3 Esyt3 Il6st Pafah2 Pard6g B3gnt7 Spata33 Cd1d1 Tnfsf15
Il24 Nacad Cds1 Lrrc32 Hip1 Filip1l Sh3bp5l Rarb Lmo1 Tyro3 Shroom3 Ubd Slc9a7 Lrrc45 Satb1 Ebf1 Ptx3 Armcx4 Preb Acox2 Abracl Adamtsl3 Sox17 Cirbp Elovl7
Cald1 Zfp827 Galnt3 Cyld Nfkbie Sphk1 Mlf1 Tmem231 Tmem40 Sorl1 Ell3 St3gal5 Mtus2 Tmem130 Ifi44l Myb Naaa Aipl1 Bspry Paqr9 Map7d2 Hivep1 Csf3 Pax3 Pygo1
Malrd1 Chst7 Clec12a Arhgap29 Sema3f Plau C1qtnf4 Pabpc1l2b Syndig1 Aff1 Serinc2 Cep126 Nfib Fbxw9 Ace2 Glt1d1 Nuak1 Syt13 Glipr1 Slc5a8 Map3k14 Pde7a Ranbp17 Atp2a1 Arl4c
Cdc50b Rapgef5 Bcl9 Pard6b Klf2 Jun Epha1 Anapc7 Nipal2 Micall2 Slc16a10 Amer1 Scara5 Rhbdl2 Rab8b Actn1 Ctsw Mafb Pitpnb Rpap2 Hmcn1 Fbrsl1 P2ry1 Prr5l Cimip6
Lrriq1 Tcf7l1 Ccn2 Slc5a6 Tff2 Afm Scn5a Inha Capn6 Dcbld2 Celsr1 Rev3l Psmc2 Stx11 Plpp1 Fgd2 Pdgfrb Tincr Tacstd2 Rufy3 Lrrc28 Pik3cb Hectd4 Klhl8 Pik3c2a
Ankrd22 Pawr Tlr2 Rassf5 Gadd45b Sirpa Prr15l Casq2 Smim10l2a Cfap20dc Jmjd4 Pou3f1 Casz1 Pctp Parp12 Arel1 Pdgfa Afdn Slc10a7 Stra6 Dleu7 Hopx Atp5f1d Spns2 Fbxo32
Adamts16 Narf Cys1 St14 Wdr72 Lats2 Scube3 Dennd2b Susd4 Unc119b Plpp7 Ipo13 ZNF791 Bex3 Nbdy Vps53 Wdr1 Themis Gpc2 Clstn2 Samd4 Mrgpre Nid2 Tctn1 Tax1bp3
Cln3 Rnf4 Apbb2 Spon1 Slc4a1ap Ccdc112 Dusp2 Efcab7 Cyp4v3 Lcorl Eomes Cxcl14 Fam81a Accs Ppp1r3d Usp53 Tmem165 Tchp Kmt2c Fbxl5 Tmeff1 Col7a1 Lypd3 R3hcc1 Dipk2a
Tmprss4 Epop Gimd1 Bmp7 Gpr137c Rnf180 Slc25a48 Gnat3 Cdkl2 Adam11 Muc16 Pggt1b Pgbd5 Foxc1 Nkx2-1 Serpinb7 Pstpip2 Sfmbt1 Cfap299 Rgn Garnl3 Megf6 Pigr Myh15 Letm1
Ccdc85a Sh2d4a Adamts6 Atp10b Prkd1 Nkd2 Wtip Pnpla3 Sfrp4 Styxl1 Ppic Ctif Ssh1 Tapbp Baz2a Zmynd15 Dtd1 Tnc Nup42 Gmds Nt5dc1 Pla1a Bex4 Fcrlb Trank1
Tgfb3 Sowaha Pcsk5 Abcg5 Hic1 Rsbn1l Sox7 Ppp1r9a Efhd1 Ly75 Klhl6 Gsg1l Pex5l Eya4 Fev Kcnh7 Pigg Trafd1 Samd12 Pcbp4 Dok2 Bik Ube2k Aifm3 Prom2
Awat2 Nog Afap1 Togaram2 Denr Igfbp7 Ccn4 Tnfsf10 Armc2 Spata1 Amotl2 Asb2 Smarca2 Mrc2 Sntb1 BOD1L1 Spa17 Hacd4 Pcdhga4 Shisa3 Slc6a17 Ccl17 Padi1 Ptprk Perp
Tbc1d19 Ogn Coro6 Erp29 Zfp711 L1cam Esrp1 Tap2 Cdon Gabrp Cped1 Raver2 Vsig10l Macc1 Xkr4 Mmp14 Canx Nfatc4 Hspa12a Zfp521 Nefh Krtcap3 Pafah1b1 Rab30 Tlr3
6430548M08Rik Fam149a Galnt5 Pbx4 Map3k21 Wnk2 Hebp2 Kif27 ZNF362 Hs6st1 Usp27x Ctnnd2 Eif4g3 Slc35f2 Rims2 Uba2 Slc31a2 Krt16 Kdf1 Atg9b Arhgef16 Tmem200b Adam12 Pxdn Adgrg1
Btn1a1 Spart Plcg2 Gfra2 Ift172 Hspg2 Dennd1c Ilk Tbc1d9 Bmp1 Zfp583 Miga1 Cep68 Zfp664 Zscan21 Stag3 Lrrc8c Ephb4 Megf9 Dennd2a Gdpd2 Slc24a3 Rab35 Kctd1 Zfhx4
D5Ertd579e Slc23a3 Igf2bp1 Lyplal1 Snrpn Natd1 Bmp2k Zbtb8b Ltb Notch1 Cmpk2 Sorcs1 Ptgds Dapk1 Pyroxd1 Cers3 Mkrn2os Rprm Nsg1 Sertad4 Rsad2 Parp14 Fut1 Lhx1 Otx1
Lrba Tnni2 Aasdh Gpa33 Mfap3l Akap7 Trim56 Mras Gpsm1 Ass1 Slc27a6 Bst1 Atp1b1 Ano9 Smim22 Isoc1 Tbx20 Pex11g Gng2 Fzd2 Ltk Ptchd4 Ovol2 Dclk3 Sftpd
Cryab Fgf5 Utf1 Ctps1 Iqcg B4galnt3 Gdf11 Atp8a1 Rgs12 Plxdc2 Hmcn2 Echdc2 Igfbpl1 Fat4 Ift81 Homer2 Slc6a4 Nos2 Entpd3 Lnx2 Arhgap24 Klhl5 Tph2 Ankle2 Ppp1r1a
Tm6sf1 Nedd4l Palld Appl1 Shank2 Adamts3 Prkx Ddx43 Rad51ap2 Cfap90 Inhbb Mmp20 Mmp25 Lrrc9 Cgas Tmcc3 Bnc2 Zfp296 Ch25h Mfsd6l Dcaf17 Castor2 Uri1 Pcdhgb4 Ddah1 Zfp608
Nectin3 Cdh24 Olfm2 Rnd3 Slc30a9 Dusp8 Dcbld1 Rheb Wnk3 Marchf10 ZNF558 Lrp11 Zfp185 Mme Mmp12 Fndc1 Ugt8a Prdm6 Akap4 Tnk1 P2rx2 Gask1b Trpm8 Myom2 Fjx1 Cytip
Igsf23 Ccdc102a Ehbp1 Cdkl3 Usp32 Emid1 Ank2 Zfp579 Moxd1 Enkur Slc16a2 Ppm1g Dipk1b Nuak2 Nbea Tmed2 Clstn1 Rgma Ncor2 Tap1 Ccser1 Misp Dync2li1 Gpc3 Depdc5
Inpp5a Pkd2 Snap91 Pamr1 Psme2 Ifit2 Ttc28 Srrm4 Rcan2 Lin28b Dgkk Slc26a9 Ssbp3 Il17d Cacna1b Cacna1g Lrrc8b Plekha1 Mab21l1 Tbc1d32 Lmbr1 Trpv4 Mmp2 Kif26b Jazf1
Lactb Prkci Mfap3 Slc17a1 Pdk3 Prkag2 Sgsm1 Pdgfb Pfkfb2 Ulk1 Crlf2 Kcnb1 Adra1b Eps8l2 Dclk2 Adam22 Vsnl1 Kdr Col4a5 Smpd2 Igfbp5 Sema3c Klhl23 Mfn1 Dusp14
Lnx1 Scn3a Wnt10a Lpin3 Bmp3 Sort1 Coro1c Acot6 Msx2 Rprd1a Ankrd42 Dbndd1 Tank Chst12 Fank1 Abhd11 Rsu1 Phactr2 Csrp1 Acads Akap5 Hey2 Acadl Pak6 Ppp1r12b
Ankrd17 Cdca7l Tnfrsf1b Stim1 Tll1 Stat1 Cyfip2 Rgs16 Ablim1 Commd8 Cyp7b1 Gprasp3 Rnf32 Ntn1 Arhgef6 P3h2 Vsig10 Syt2 Chct1 Bicdl2 Scnn1a Pitpnm3 Zfp354a Nhsl1 Fbn1
Igf1r B3gnt5 Srp72 Heca Zc3h12b Nectin4 Gulp1 Rnf170 Slain2 Barhl1 Cldn6 Asb4 Camkk2 Fgfbp1 Trrap Bst2 Fzd1 Entrep2 Cldn4 Fam3c Lad1 Sec14l2 Ctns Txlnb Ccl5
Hnf1b Msrb3 Tex15 Cgn Ccdc194 Trmt10a Dot1l Cdk5 Fam110b Adgra3 C1qtnf7 Luzp1 Hdgfl3 Bbs1 Col1a2 Nrp1 Mtmr4 Zfp512 Erap1 Irs1 Tceal9 Slc6a14 Mab21l4 Srpk2 Irak1bp1
Spata17 Elapor2 Myo3b Lpcat2 Aloxe3 Ift22 Hspb8 Armc10 Slc27a3 Fyn Ift88 Mapre3 Glis2 Tnip2 Epcam Kpna3 Syk Iglon5 Ppil4 G3bp2 Axin2 Tram2 Slc4a3 Pcdh18 Arfgef3
Csf1r Col16a1 Spry1 Ttll10 Tnik Ppp1r14c Gja5 Htr4 Thbs1 Acer2 Mef2c Bbs7 Eif2ak3 Lmtk2 Znfx1 Tmem108 Atf7ip2 Nectin1 Akap9 Lrrc8d Zfp2 Enah Wls Chodl Tmed8
Adamts5 Adamts1 P2ry6 Tmem86a Prcp Tapt1 Dlc1 Spns3 Lypd6b Sox11 Itga9 Hgf Osbpl1a Parp9 Plekhg1 Slco3a1 Dnmt3b Sulf1 Capsl Rtp4 Ptpn14 Myl9 Usp51 Glipr2 Eps8l1 Mb
Rexo2 Mmp7 Rtn1 Hmgn3 Slc35f1 Anxa3 Gria4 Spata4 Depdc7 Ankrd31 Ung Ptprz1 Pcgf3 Cwh43 Degs1 Camk2b Lpar6 Myl4 Auts2

Down-regulated or lower (659):
Arrdc3, Ripk3, Commd5, Alg11, Rasa3, Nfs1, Agpat5, Ccne2, Batf2, Fosl1, Msmo1, Kcnc2, Nadk, Pkn3, Slc20a2, Urm1, Cct5, Rbx1, Mri1, Xylt1, Adamtsl5, Gpsm3, Rap1gap2, Mix23, Blcap,
Esd, Adora2a, Nrxn1, Kansl2, Krt8, Dpep2, Thrb, Aqp2, Pitrm1, Fst, Marchf6, Nsmce2, Mgat3, Iqank1, Krt36, Cfap45, Alcam, Rpp21, L3mbtl3, Gramd4, Emp3, Tomm22, Tnfrsf1a, Rai14, Lrrc55,
Tmem200a, Ace, Ttc39b, Gga1, Tgfbrap1, Atp6v0e2, Eif3d, Dock4, Cdk2ap2, Zfp696, Htra3, Tspan11, Krt39, Fkbp11, Naa11, Drc11, Gdi2, Dnph1, Exosc7, Tmem158, Liph, H2aj, Glod5, St13, Pip4k2a,
Nfatc2, Asgr2, Hsp90aa1, Aplf, Slc9a2, Pmfbp1, Txn2, Gramd1b, Klf4, Nadk2, Gfus, Cnksr2, Meis3, Axl, Cmss1, Nsun2, Dusp4, Trim8, Slco2a1, Thpo, Cmbl, Lipt2, Map3k2, Otop3, Slc12a4,
Pfkm, Zfp697, Ppp1r15b, Mindy1, Azgp1, Hmgcs2, Zfp740, Rbm38, Eif3g, Twf1, Adcyap1, Pacsin2, Milr1, Fzd7, Atp7b, Oxt, Havcr2, Abcb6, Ipo7, Asap2, Krt13, Npy4r, Rin1, Slc38a1, Phospho1,
Tcf23, Cbx3, Nr3c2, Rap1gap, Slc23a2, Ptges, Lmna, Slc43a3, Podxl, Dppa5a, Chmp4b, Mical1, Lpar1, Letmd1, Ngly1, Tsku, Gab2, Spmap1, Epn1, Sertad1, Rps6ka4, Pyroxd2, Nfia, Echs1, Prr13,
Parvb, S100a4, Col6a3, Slc35d1, Ncaph2, Olr1, Zfp365, Pfkl, Ica1, Gclc, Unc13c, Lgals3, S100a1, Mmd, Dagla, Ywhaz, Slc16a3, Capza2, Rpl13, Il4ra, Aldh9a1, Sytl5, Slc67a1, Bfsp1, Plin4,
Fut8, Itga6, Cox14, Inf2, Coro2a, Slc29a1, Nob1, Rhpn2, Ankrd54, Aim2, Gpr152, Snrpd2, Arhgap45, Sdcbp, Ffar4, Spryd3, Eif2s1, Fuz, Pkm, Clcf1, Slc25a17, Kcnk5, Ido2, Prim2, Arl4a,
Zc3hc1, Rnf139, Tab1, Hs3st5, Scg2, Ncbp1, Ip6k2, Grhpr, Gapdh, Patl1, Zfp57, Dock6, Dusp6, Jam2, Slc25a1, Vcpkmt, Impdh2, Porcn, Qng1, Mast4, Plscr4, Dhrs9, Atf7, Phgdh, Creb3l3,
Myg1, Rrp7a, Nanos1, C3ar1, Id1, Sema6d, Foxn2, Smim36, Fer1l6, Adss2, Psenen, Itgb7, Rasa2, Pcolce, Phex, ZNF395, Fmnl3, Oxsr1, Slc4a8, Itih5, Arrb1, Socs3, Trabd, Atg101, Cnep1r1,
Peli2, Shc1, Disp2, Cep170, Sik3, Rad9a, Ccnd1, Phldb2, Polr3h, Nup50, Nrip1, Zeb2, Snrpe, Pparg, Hsf1, Pgp, Ackr3, Fbln1, Niban1, Slc30a4, Ezr, S100a9, Mmp13, Nol12, Gcat,
Tspan17, Mansc1, Osbpl6, Sgsm3, Atp2b1, Utp4, Sh3kbp1, Pycr3, Mkln1, Mcub, Prkaa1, Odc1, Pycr2, Puf60, Acsl4, Pdk1, Baiap2l1, Chrd, Pcsk1n, Epha2, Acsbg1, Brf2, Arf3, Mxra8, Septin6,
Crip1, Rpap3, Klhl34, Nrn1, Amacr, Styk1, Dntt, Tnxb, Tob1, Ccr7, Kcnab2, Eps8, Lrp2bp, Gtf3c3, Rangrf, Lonp1, Fads6, Chsy1, Amhr2, Spats2, Eif4b, Chst1, Nostrin, Plxna4, Pde4d,
Syne3, Kirrel3, Etv4, Tiam2, Cd9, Dtymk, Smim31, Cpne9, Nfe2l2, Tnfsf12, Map2k1, Vstm5, Cyth2, Ank1, Mcur1, Niban2, Pak1ip1, Vcan, Stc1, Plac8, Frmd4a, Pim3, Slc37a4, Tanc1, Il33,
Mtcl1, Pheta2, Efcab12, Nr1h4, S100a13, Ido1, Aplnr, Suox, Pax9, Slc22a23, Med30, Foxf2, Ociad2, Pcbp2, Tars1, Aco2, Prr36, Rad1, Macir, Galnt12, Phlda1, Egr3, Ahcy, Sdcbp2, Tes,
Acbd7, Adissp, Tspan4, Gcnt2, Zc3h3, Ghrl, Slc14a1, Irx3, Eepd1, Rhoa, Ttc33, Rbp2, Tef, Bcl3, Spred1, Ptpn22, Slc68a1, Btbd17, Tomm5, Zbtb7b, Impdh1, Deptor, Prkg2, Slc39a12, Irf4,
Fmnl2, Btc, Pabpc1, Ism1, Adam9, Slc12a1, Ruvbl2, Arid3b, Prelid1, Sema4b, Spatc1l, Slc61a1, Serpinh1, Ripply1, Mertk, Grtp1, Camk2d, Adipor2, Snx1, Kcnn4, Lrrc8e, Tmem141, Prrx1, Rtn2, Muc5b,
Onecut2, Tax1bp1, Shc2, Sbf1, ZNF205, Cyp1a1, Ahrr, Rbm15, Ago2, Rock2, Selenop, FTL, Hmga2, Exoc2, Pold4, Cdyl2, Sec16b, Arf6, Tgfbi, Snx25, Poldip3, Aqp8, Tspo, Lonrf3, Atf1, Nos1ap,
Mroh6, Vim, Fkbp14, Areg, Gprin1, Tmem163, Usp19, Arsg, Snu13, Trim14, Ctsz, Spry2, S100a16, Nrcam, Zfp703, Tob2, Rpl37a, Mrc1, Clic1, Dus2, Ppdpf, Adam18, Arhgap6, Eno3, Ttc7b,
Evi2a, Cant1, Pgap1, Scml4, Des, Isca1, Ano8, Ddr2, Esyt2, Abcg1, Frmd5, Tmem156, Calcrl, Arpc2, Kcnu1, Ppfia4, Srxn1, Rgl1, Pgk1, Ggh, Ccdc89, Pex19, Plaur, Mthfd1l, Bag1,
Cib1, Gpx1, Aldh1l1, Igfbp4, Nckap1l, Aox1, Mgst2, Trh, Catsperd, Uts2, Egln3, Tmem65, Selp, Polr2k, Snap25, Cobll1, Sod1, Cyp19a1, Pip5k1b, Tmem179, Dusp23, M1ap, Mbip, Casp3, Ldha,
Stom, Nrxn3, Fkbp1a, Efnb2, Pcbp1, Pkp4, Mief1, Mefv, Rab7b, Nfe2, Rnf43, Penk, Rps29, Kcne3, Galm, Cyc1, Ccnd2, Rnf183, Mia3, Tars3, Ppard, Rarg, Zpr1, Cd151, Ahcyl2,
Cbln1, Tmem209, Brd1, Aurkaip1, Klf10, Fuom, Itprid2, Aida, Scg5, Rps2, Hmga1, Cav2, Metrn, Il12rb1, Qsox1, Otop2, Prr15, Msi2, Cd300lb, Dpp7, Cnot10, Ehbp1l1, Ankrd9, Golph3, Prkag1,
Lpar4, Trib1, Ddx28, Tmem184b, Angptl4, Bpifb4, Fbxo33, Plek, Prrx2, Hkdc1, Eml2, Sfxn1, Rpp30, Golm1, S100a10, Gorab, Yaf2, Nsfl1c, Rrbp1, Fkbp10, Ppp2r5c, Pgm1, Krt18, Slc19a2, Mtpn,
Tmem121, Nqo2, Rbfox2, Rpl8, Eml1, Soat1, Eri1, Sspn, Kcnf1, Plce1, Eif5, Dhx34, Cdc42ep5, Adi1, Abcb11, Tpi1, Notch4, Dusp5, Osbpl10, Emg1, Maf1, Card19, Ceacam16, Lman1l, Tns2,
Arap3, Nek6, Mif, Fdx2, Ak4, Abl2, Anxa2, Alpi, Asph, Adgre5, Pilra, Itga4, Arhgap22, Nr1h3, Oaf, Cela1, Tgfb1, Acy3, Sos2, Foxq1, Nid1, Fam43a, Ptprn, Tmem117, Lrmda,
G6pc3, Polr2f, Atrip, Hif1a, Prune2, Add2, Ccdc51, Lgals1
